Organism: Homo sapiens
Source: Harmonizome dataset LINCS L1000 CMAP Chemical Perturbation Consensus Signatures
Set type: small molecule perturbation
Association: gene-small molecule associations by differential expression of gene following small molecule perturbation
Measurement: gene expression by L1000 assay

Increased expression (242):
TBCC ANKRD49 KNG1 INSM1 CRP FABP1 AGXT CPB2 APCS COLEC11 F11 C10orf88 SIRT4 C8G SHOC2 SREK1IP1 PLG INHBE F9 ABCG5 SERPINC1 SLC38A4 TBCCD1 VNN1 C6
TTR PAGE1 DACT1 UGT2B4 RADX C9 C4BPB APOC3 REEP1 ITIH3 ANGPTL8 TAF7L UBE2D3 MBL2 YIPF4 HTR2A RECK CFHR2 GFOD1 GAA SLC10A3 WDR41 CYP2C8 TM2D3 HAO1
AKR1C4 APOF RB1CC1 SLC16A7 F2 MAT1A NPC1L1 MACO1 MYH1 VBP1 HMGCS2 LY6H GREM2 AMBP HPR LGALS4 B3GALT2 ETAA1 HPS5 ABCA8 PKN2 CPN2 CYP4A11 CCL24 SERPIND1
CDH13 GHR ATXN3 MYOZ2 ACSL4 ZDHHC17 CMKLR2 HSD17B6 MTUS2 MEST LRRC2 PROX1 SMG1 TDG ADH1A PDHA2 TBX2 CCDC68 PID1 NPR3 MYLK3 JAM2 MYH7 CEP170 CSRP3
ASGR1 PRPS1 VCPKMT RAB33B VPS8 BBS10 LIN7C DUSP9 G6PC1 DMRT1 ELP4 USP33 TDO2 GATA4 AMPD1 INSL3 CYP2C18 ALB CPEB3 DICER1 MYH13 ITIH4 SLC25A32 NRG1 TCF21
VASH2 GGH DIS3 ALDOB POLR3F ZCCHC10 TRIM23 AFM COX7A1 COIL FABP4 FETUB ZBTB18 MYNN PRP4K WDCP PLA2G2A ELAVL2 TAF13 PLA2G1B C8A ANGPTL3 F12 VTN ETNPPL
PAH SERPINA7 F8 HUS1 HSD17B2 PDCD1LG2 CEPT1 WSB2 HCFC2 C6orf62 ITIH1 JUNB AGGF1 PDE2A CLCC1 GPN3 VAMP7 F13B NHLRC2 KLHDC8A DNAJB14 MEX3C CALD1 PPP1R3A COPB1
KCNH6 RAP1GAP2 NDFIP1 CTR9 MARK3 GRB14 MARCHF1 AKIP1 KCNK2 WDR47 CFHR4 TRA2B FCN2 SUPT3H TAF1A FPGT FAM3A ATP5PB LRRC40 ST18 SPATA6L CRABP1 MTTP STON1 HP
CACNA2D1 IL1R2 SLC2A2 CYP3A7 A1CF PNPLA3 TAF11 APOA1 ACTA2 SARS1 GLP2R SPRYD7 MGAT1 HESX1 NCALD SYCP1 ASS1 FCN3 BCAS2 BRSK2 FRYL CLEC1B APOB TRDN VPS4B
TOB1 NEUROD1 GAS2 SULT2A1 TAF2 RAD17 BLZF1 NUP88 HYAL1 KMT5A RNF138 ARL15 KLKB1 TMUB2 ABAT CDO1 MYL2

Decreased expression (196):
SLC11A2, PRSS23, ZNF384, SETDB1, EML3, RELB, SCRN1, PAX8, DCLK1, LDHB, HDC, SALL2, PLEKHG3, ITGA3, TNFRSF1A, PHLDB1, ARHGEF17, PDZK1IP1, NCR3, MCM6, CYP24A1, SIK3, ALDH3B1, MCM7, NOL6,
LDOC1, RRP1B, FBRS, PI15, BECN1, SETD1A, UCHL1, ZNHIT6, RPRM, MVB12B, DNM1, GATA2, ACBD4, TRIM17, OSGIN1, CTSH, BARX1, CD40LG, ACP6, ZBED1, CHD1L, APBA2, CYP11B2, KIR3DL3, AKR1B1,
C2CD2, PKP4, NOL9, ADGRE5, COCH, CS, DNAAF5, PARD3, PMEL, ANXA1, SLC1A6, CD37, SMG7, CD5, HSD17B14, PLIN2, NFKB2, DECR2, NIPSNAP1, BMP7, PNMA8A, S100A10, VWA5A, ASMTL, PDE4D,
TRAPPC9, ZC3H4, TNF, PDLIM4, AJAP1, FASLG, ACVR2B, ALK, ALG12, SNF8, KLRD1, PNKP, TSPOAP1, PIGQ, TARP, SPEN, OPHN1, TFAP4, B4GALNT1, TMEM94, NRSN2, DDR1, ENO2, C1QTNF3, CD207,
PORCN, SRRM2, HS1BP3, RASGRP1, INAVA, PMS2P5, MFNG, SEMA4C, ABCC3, ZNF467, STRA6, IGHMBP2, KANK2, C11orf21, GFOD3P, HDAC9, RPL12, LIMD2, CD3G, KLRB1, ARL4C, PEX5, ROM1, EVL, REEP2,
GALNT14, LRIG1, ANP32A, PPP1R26, SMO, PSMC1, HSF4, KCNJ16, PHB2, IL2RB, GNLY, SHARPIN, TLCD3A, EFCAB6, PUM3, A4GALT, LAMA5, NSMAF, DNAJC11, CYBA, GALE, CLDN6, GPR162, KIR2DL1, SLC9A5,
C22orf46P, LRRC23, ALDH3A1, CDCP1, CD3E, SLC16A4, NTRK3, KHNYN, TSKU, TAPBPL, ZNF629, ZNF446, B3GALT5, RNPEPL1, NME4, H2AJ, NBPF10, GTF2IRD1, TCIRG1, TOP1, PHYHIP, ITK, TYR, SNX27, LMO3,
HYDIN, AGK, KDM5A, SPAG4, POMZP3, ITPR3, MAP3K8, UBOX5, HNRNPD, CLCF1, LUZP2, SLC39A1, LIM2, ALOX15B, MINDY1, ZNF544, B3GAT3, BCL2L1, SAMM50, TCTN3, PBX1

Gene list: BRD-K07348252
